CPC006 VCAP 24H-cay10594-20.0
Homo sapiens, Enrichr library LINCS L1000 Chem Pert

Set type: genes differentially expressed after treatment with a drug or compound
Resource: https://clue.io/

Up-regulated or higher (43):
NOTCH1 COPZ1 CASQ2 GHR DSG2 CLPX TMEM106C AKAP13 ABL1 EPRS1 GPRASP3 TENT4A ARF6 SPP1 DLGAP4 CA12 ADH5 NAXD CBFA2T2 CHRND CHMP2B GPR12 ARHGAP28 CIZ1 MSH6
CTSE CHRDL1 CFAP45 ACAA2 KARS1 ATXN10 CACYBP CRISP1 EP400 ANGEL2 EPPK1 HSPA1L BATF KANSL1L ATG12 PTGER4 KBTBD11 GBE1

Down-regulated or lower (12):
- IGFBP2 (insulin like growth factor binding protein 2)
- GLP2R (glucagon like peptide 2 receptor)
- ADCK2 (aarF domain containing kinase 2)
- DVL2 (dishevelled segment polarity protein 2)
- ICAM1 (intercellular adhesion molecule 1)
- BCAR3 (BCAR3 adaptor protein, NSP family member)
- HFE (homeostatic iron regulator)
- DUSP10 (dual specificity phosphatase 10)
- BECN1 (beclin 1)
- ADAM28 (ADAM metallopeptidase domain 28)
- FOXD2 (forkhead box D2)
- DMP1 (dentin matrix acidic phosphoprotein 1)
